Organism: Homo sapiens
Source: Harmonizome dataset Tahoe Therapeutics Tahoe 100M Perturbation Atlas
Set type: drug perturbation
Association: gene-drug perturbation associations by differential expression of gene following drug perturbation
Measurement: gene expression by RNA-seq

Increased expression (100):
- DNAJC15 (DnaJ heat shock protein family (Hsp40) member C15)
- LRCH1 (leucine rich repeats and calponin homology domain containing 1)
- VCL (vinculin)
- LMO7 (LIM domain 7)
- CYP3A5 (cytochrome P450 family 3 subfamily A member 5)
- SMAD3 (SMAD family member 3)
- HCN1 (hyperpolarization activated cyclic nucleotide gated potassium channel 1)
- MYO1E (myosin IE)
- AKAP13 (A-kinase anchoring protein 13)
- NFAT5 (nuclear factor of activated T cells 5)
- ANXA2 (annexin A2)
- SPTBN1 (spectrin beta, non-erythrocytic 1)
- INTS6 (integrator complex subunit 6)
- TOX3 (TOX high mobility group box family member 3)
- VMP1 (vacuole membrane protein 1)
- MSI2 (musashi RNA binding protein 2)
- SIPA1L2 (signal induced proliferation associated 1 like 2)
- PDLIM5 (PDZ and LIM domain 5)
- MACC1 (MET transcriptional regulator MACC1)
- ITGA6 (integrin subunit alpha 6)
- EFNB2 (ephrin B2)
- AREG (amphiregulin)
- SLC12A2 (solute carrier family 12 member 2)
- ARHGEF38 (Rho guanine nucleotide exchange factor 38)
- TNS4 (tensin 4)
- TJP1 (tight junction protein 1)
- SHB (SH2 domain containing adaptor protein B)
- DSCAM (DS cell adhesion molecule)
- MGAT5 (alpha-1,6-mannosylglycoprotein 6-beta-N-acetylglucosaminyltransferase)
- CTNNA1 (catenin alpha 1)
- CTBP2 (C-terminal binding protein 2)
- ZSWIM6 (zinc finger SWIM-type containing 6)
- B4GALT5 (beta-1,4-galactosyltransferase 5)
- EPS8 (EGFR pathway substrate 8, signaling adaptor)
- SPRED1 (sprouty related EVH1 domain containing 1)
- LURAP1L (leucine rich adaptor protein 1 like)
- TM4SF19 (transmembrane 4 L six family member 19)
- TNFRSF21 (TNF receptor superfamily member 21)
- CLOCK (clock circadian regulator)
- ERBIN (erbb2 interacting protein)
- PHLDA1 (pleckstrin homology like domain family A member 1)
- DIP2B (DIP2 acetate--CoA ligase B (putative))
- SLK (STE20 like kinase)
- ITGA2 (integrin subunit alpha 2)
- ATXN1 (ataxin 1)
- CEMIP (cell migration inducing hyaluronidase 1)
- RUNX1 (RUNX family transcription factor 1)
- KYNU (kynureninase)
- EREG (epiregulin)
- FNIP1 (folliculin interacting protein 1)
- ZNF292 (zinc finger protein 292)
- LIPH (lipase H)
- FZR1 (fizzy and cell division cycle 20 related 1)
- NCEH1 (neutral cholesterol ester hydrolase 1)
- SLC20A1 (solute carrier family 20 member 1)
- POF1B (POF1B actin binding protein)
- PADI1 (peptidyl arginine deiminase 1)
- RCOR1 (REST corepressor 1)
- BCL2L1 (BCL2 like 1)
- TUFT1 (tuftelin 1)
- EZR (ezrin)
- ARHGAP26 (Rho GTPase activating protein 26)
- SPAG9 (sperm associated antigen 9)
- HIVEP2 (HIVEP zinc finger 2)
- RFFL (ring finger and FYVE like domain containing E3 ubiquitin protein ligase)
- NAALADL2 (N-acetylated alpha-linked acidic dipeptidase like 2)
- DUSP10 (dual specificity phosphatase 10)
- MCTP1 (multiple C2 and transmembrane domain containing 1)
- BAIAP2L1 (BAR/IMD domain containing adaptor protein 2 like 1)
- HKDC1 (hexokinase domain containing 1)
- MED13 (mediator complex subunit 13)
- DPP4 (dipeptidyl peptidase 4)
- MPRIP (myosin phosphatase Rho interacting protein)
- MLPH (melanophilin)
- ECT2 (epithelial cell transforming 2)
- SEMA3C (semaphorin 3C)
- FAM120A (family with sequence similarity 120 member A)
- RDH10 (retinol dehydrogenase 10)
- TRIM2 (tripartite motif containing 2)
- PRELID2 (PRELI domain containing 2)
- GCLC (glutamate-cysteine ligase catalytic subunit)
- DST (dystonin)
- SERPINB1 (serpin family B member 1)
- PDE4D (phosphodiesterase 4D)
- ABHD2 (abhydrolase domain containing 2, acylglycerol lipase)
- PLCB1 (phospholipase C beta 1)
- YAP1 (Yes1 associated transcriptional regulator)
- ITGB8 (integrin subunit beta 8)
- FNIP2 (folliculin interacting protein 2)
- GPRC5A (G protein-coupled receptor class C group 5 member A)
- NAB1 (NGFI-A binding protein 1)
- ETV6 (ETS variant transcription factor 6)
- RAB7A (RAB7A, member RAS oncogene family)
- EML4 (EMAP like 4)
- EFHC1 (EF-hand domain containing 1)
- RAD51B (RAD51 paralog B)
- DYNLT2B (dynein light chain Tctex-type 2B)
- ROCK2 (Rho associated coiled-coil containing protein kinase 2)
- PLEKHM1 (pleckstrin homology and RUN domain containing M1)
- NEDD4L (NEDD4 like E3 ubiquitin protein ligase)

Decreased expression (100):
TPT1 EPSTI1 B2M ZMYND8 STAT1 PTMA PARP14 RNF213 GAPDH RPS6 RIGI HLA-B HSPA5 SP100 NDRG1 RPL23 XAF1 MX1 HSP90B1 LYZ RPL35A EIF1 EGLN3 ENO1 LCN2
TXNIP MX2 PGK1 DDX60 ATP1B1 P4HA1 RPL34 FTL IFI6 SCD TMSB10 RPLP1 RPS12 RPL12 H1-0 RRBP1 PLSCR2 HLA-E P4HB SPATS2L BTBD9 RPS27 RPL37A EIF2AK2 RPS3
GFPT1 LOC112694756 PDIA3 RSAD2 PARP4 RPS19 IFIT3 OAS2 PLOD2 PLA2G2A RPL26 DDX60L RPL7L1 RNF149 RPL31 NT5C3A TFF3 RHOBTB3 RPLP0 RPL19 MPHOSPH8 CANX ZMYM2 N4BP2L2 STS
GNAS GNPDA1 ERO1A TPI1 TMC5 ADAR PLSCR1 HLA-A RPS8 CALR EPCAM RPL37 HLA-C PTEN PRRC2C S100A6 RBPJ WDR45B RPL36A LDHA RPS29 PTGR1 S100A9 NPEPPS OAS1

Set: Tofacitinib_COLO 205
Tofacitinib perturbation in COLO 205 cell line (Tahoe Therapeutics)
